Organism: Homo sapiens
Source: Harmonizome dataset Tahoe Therapeutics Tahoe 100M Perturbation Atlas
Set type: drug perturbation
Association: gene-drug perturbation associations by differential expression of gene following drug perturbation
Measurement: gene expression by RNA-seq

Increased expression (100):
SOD2, HSP90AB1, HDAC9, EEF2, HIVEP2, VIM, HSP90B1, EEF1A1, ADM, TPT1, SQSTM1, MYH9, ANXA2, AHNAK, NAV2, CANX, RND3, IER3, B2M, MT2A, NAP1L1, PPP1R15A, APLP2, TNFAIP3, LDHA,
SFTPA2, ENO1, COL6A3, VCAN, CALR, RAB7A, GOLGB1, TRIO, ETS1, PABPC1, ZSWIM6, CD44, SPTBN1, NEDD4L, IGFN1, HSP90AA1, NPM1, JUN, PLOD2, ARRDC3, ABL2, KCNMA1, CXCL8, RPL23, USP9X,
EIF1, JMJD1C, HNRNPA2B1, ABTB2, PDIA3, GBE1, RHOBTB3, IRF1, HSPD1, GADD45B, IRAK2, P4HA1, GOLGA4, ANXA1, CRIM1, CRY1, HNRNPA1, ATP2B1, FMNL2, HLA-E, BACE2, NFATC2, CREB5, ARIH1, SPAG9,
BNIP3, KIAA1217, FAM107B, RFX3, TNIP1, RPS6KA3, ITGA2, STC1, BHLHE40, GRIN2A, TFPI2, TM4SF1, BRD2, BIRC3, SPTAN1, FNIP1, MORF4L2, RPL19, RPL26, RPL14, MACF1, EIF4G2, SNX9, TKT, GANAB

Decreased expression (100):
FRMD4A FN1 TANC2 SPARC ZMYND8 IMMP2L BICC1 DST VCL PAPPA HMGA2 NAMPT SDK1 GLIS3 AGAP1 RAI14 DIAPH2 PHLDB2 SMYD3 SOX5 DCBLD2 NAV1 ACTG1 ATRX ELL2
TPM1 PDE10A RTN4 ZBTB20 ADAM12 EDIL3 MAML2 ARID1B CTSD TFPI UBE2E2 MSN KLHL24 SUPT3H EGFR PLPP6 PTPN12 CASK EGR1 TAPBP SLC38A2 COL1A1 NABP1 TENM2 SIPA1L1
ZNF292 FBXO32 BCAS3 PALLD BMPR2 LRRC7 NR6A1 UGCG TTC28 DDX17 CITED2 PNISR ABCA1 GREM1 PRR16 NCKAP5 MAGED1 NF1 RAD51B ZFP36L1 KHDRBS1 TRMT11 BNC2 ANKIB1 PHIP
MMP12 STAT3 SCARB1 KLF7 AGTPBP1 C3 RIGI MED13L MYCBP2 SAMD3 DNAAF9 BABAM2 CLMP CAB39 RNF24 STC2 WASF1 ATG10 CENPF CALD1 GPATCH8 TFDP2 CBFA2T2 FMN1 PSD3

Gene set: EX229_SNU-423
EX229 perturbation in SNU-423 cell line (Tahoe Therapeutics)
